# Peretinoin_NCI-H661

Organism: Homo sapiens
Source: Harmonizome dataset Tahoe Therapeutics Tahoe 100M Perturbation Atlas
Set type: drug perturbation
Association: gene-drug perturbation associations by differential expression of gene following drug perturbation
Measurement: gene expression by RNA-seq

Peretinoin perturbation in NCI-H661 cell line (Tahoe Therapeutics)

Increased expression (100):
- TRIO (trio Rho guanine nucleotide exchange factor)
- SMURF2 (SMAD specific E3 ubiquitin protein ligase 2)
- IMMP2L (inner mitochondrial membrane peptidase subunit 2)
- COL11A1 (collagen type XI alpha 1 chain)
- TSC22D2 (TSC22 domain family member 2)
- TENM3 (teneurin transmembrane protein 3)
- DST (dystonin)
- TMSB10 (thymosin beta 10)
- HDAC9 (histone deacetylase 9)
- MYH9 (myosin heavy chain 9)
- SAMD4A (sterile alpha motif domain containing 4A)
- PPP3CA (protein phosphatase 3 catalytic subunit alpha)
- TMSB4X (thymosin beta 4 X-linked)
- NTM (neurotrimin)
- ZFAND3 (zinc finger AN1-type containing 3)
- CTPS1 (CTP synthase 1)
- VIM (vimentin)
- FNDC3B (fibronectin type III domain containing 3B)
- DPYD (dihydropyrimidine dehydrogenase)
- BACH2 (BACH transcriptional regulator 2)
- SPAG9 (sperm associated antigen 9)
- CCN2 (cellular communication network factor 2)
- CKAP5 (cytoskeleton associated protein 5)
- H1-4 (H1.4 linker histone, cluster member)
- PRKDC (protein kinase, DNA-activated, catalytic subunit)
- COL3A1 (collagen type III alpha 1 chain)
- TMTC2 (transmembrane O-mannosyltransferase targeting cadherins 2)
- MYL12B (myosin light chain 12B)
- CELF2 (CUGBP Elav-like family member 2)
- TGFB2 (transforming growth factor beta 2)
- CHD1 (chromodomain helicase DNA binding protein 1)
- MYL6 (myosin light chain 6)
- YWHAE (tyrosine 3-monooxygenase/tryptophan 5-monooxygenase activation protein epsilon)
- ANKRD33B (ankyrin repeat domain 33B)
- RAI1 (retinoic acid induced 1)
- SRPK2 (SRSF protein kinase 2)
- MTCL1 (microtubule crosslinking factor 1)
- ABL2 (ABL proto-oncogene 2, non-receptor tyrosine kinase)
- PLK2 (polo like kinase 2)
- NOLC1 (nucleolar and coiled-body phosphoprotein 1)
- PPP1R12A (protein phosphatase 1 regulatory subunit 12A)
- PPP4R1 (protein phosphatase 4 regulatory subunit 1)
- NONO (non-POU domain containing octamer binding)
- CABLES1 (Cdk5 and Abl enzyme substrate 1)
- SUPT5H (SPT5 homolog, DSIF elongation factor subunit)
- LDHA (lactate dehydrogenase A)
- RERE (arginine-glutamic acid dipeptide repeats)
- CELF1 (CUGBP Elav-like family member 1)
- CSDE1 (cold shock domain containing E1)
- RBM39 (RNA binding motif protein 39)
- EXT1 (exostosin glycosyltransferase 1)
- SIPA1L3 (signal induced proliferation associated 1 like 3)
- TAF1D (TATA-box binding protein associated factor, RNA polymerase I subunit D)
- PTMA (prothymosin alpha)
- CALR (calreticulin)
- KLF7 (KLF transcription factor 7)
- UBR4 (ubiquitin protein ligase E3 component n-recognin 4)
- FLNB (filamin B)
- CD2AP (CD2 associated protein)
- MB21D2 (Mab-21 domain containing 2)
- RALGAPA1 (Ral GTPase activating protein catalytic subunit alpha 1)
- ITSN1 (intersectin 1)
- FRYL (FRY like transcription coactivator)
- PDGFC (platelet derived growth factor C)
- SON (SON DNA and RNA binding protein)
- CCNY (cyclin Y)
- SLC38A2 (solute carrier family 38 member 2)
- EEF2 (eukaryotic translation elongation factor 2)
- GJA1 (gap junction protein alpha 1)
- DNAH14 (dynein axonemal heavy chain 14)
- TENM2 (teneurin transmembrane protein 2)
- SLC5A3 (solute carrier family 5 member 3)
- JMJD1C (jumonji domain containing 1C)
- PICALM (phosphatidylinositol binding clathrin assembly protein)
- USP25 (ubiquitin specific peptidase 25)
- PPP6R3 (protein phosphatase 6 regulatory subunit 3)
- RPS6 (ribosomal protein S6)
- RPS8 (ribosomal protein S8)
- UPP1 (uridine phosphorylase 1)
- SWAP70 (switching B cell complex subunit SWAP70)
- FUS (FUS DNA/RNA binding protein)
- EIF3E (eukaryotic translation initiation factor 3 subunit E)
- LHFPL6 (LHFPL tetraspan subfamily member 6)
- TPD52 (tumor protein D52)
- HMGB2 (high mobility group box 2)
- DDAH1 (dimethylarginine dimethylaminohydrolase 1)
- RPS2 (ribosomal protein S2)
- PTPRJ (protein tyrosine phosphatase receptor type J)
- COL5A2 (collagen type V alpha 2 chain)
- RASAL2 (RAS protein activator like 2)
- NRG1 (neuregulin 1)
- NACA (nascent polypeptide associated complex subunit alpha)
- NCKAP1 (NCK associated protein 1)
- HNRNPA2B1 (heterogeneous nuclear ribonucleoprotein A2/B1)
- TXNRD1 (thioredoxin reductase 1)
- ITGB1 (integrin subunit beta 1)
- PRAG1 (PEAK1 related, kinase-activating pseudokinase 1)
- MIER1 (MIER1 transcriptional regulator)
- NAP1L1 (nucleosome assembly protein 1 like 1)
- LYST (lysosomal trafficking regulator)

Decreased expression (100):
CDH10, BMPR2, ATP5F1B, PCBP2, PRTG, PABPC1, WSB1, PDE4D, ZNF292, POTEF, AKAP9, GPC3, RUNX1T1, TPR, CTNNA2, SMCHD1, ZNF385D, XPO1, SP3, DSTN, TOX, NKTR, KAT6A, MEIS2, RPL35A,
NFIA, DSCAM, RAB1A, ARIH1, PEG10, HSPD1, SIK3, HSP90AA1, RTN3, EPB41L5, CBX3, GNAS, RAB22A, GPC4, GLI3, ZC3H15, MBIP, EIF3H, ID2, ACSL3, TOP2A, TBC1D12, RAB2A, RLF, MBD5,
ADNP2, JARID2, NOL7, GSPT1, PPP1R12B, ATP2B1, PDK3, PLEKHA5, PCYOX1, VOPP1, NDFIP1, CDK13, SRSF3, LONP2, RPL28, GRM1, MDFIC, CRISPLD1, ENO1, UBE2R2, PDS5A, FAF1, AKT3, EFNA5, TNKS2,
KIF21A, BDP1, DDX1, CMIP, PDS5B, GULP1, NPEPPS, SH3KBP1, TUT4, FOXP2, SLIT2, TPST1, KLHL15, BCLAF1, LRRC58, CCDC88A, MINDY2, ROCK2, SECISBP2L, FAM171B, OSR2, UBR5, ALDH7A1, RPL11, BLTP2
